# LJP005 A549 24H-PF-431396-10

Organism: Homo sapiens
Source: Enrichr library LINCS L1000 Chem Pert
Set type: genes differentially expressed after treatment with a drug or compound
Resource: https://clue.io/

Up-regulated or higher (176):
GLUL, SERPINA5, SSR3, EIF5A, CADM1, BHLHE40, MT1F, LAMP1, PAK6, CD74, UGCG, NEFL, RBP4, PFN2, CCL20, STT3A, RAC2, RANBP9, ECM1, FOLR1, SLC1A3, SOD2, THY1, COLEC12, CPVL,
CCN1, CYLD, SELENOP, SYT1, TSPAN7, VDAC1, TCF4, SPARCL1, EGR1, MCUR1, GATA2, TXNIP, SH3BGR, APPBP2, MT1E, CLDN10, MME, IGFBP7, ALDH6A1, MT1H, TIMP3, PAM, GPM6A, STC1, C3,
FOS, PRSS21, RGCC, CFI, DNPH1, IFI6, SCPEP1, IKZF1, CTSK, PPT1, CFB, GPR183, AP3S1, C1R, IER3, ENPP2, RIDA, ABAT, KLF6, GSTT1, TIPARP, GADD45A, SLC2A3, LAPTM5, MAFF,
ISG15, MXRA7, IFITM3, NPIPB3, BLNK, TMSB15A, HLA-DQB1, ANOS1, TNFAIP3, LEF1, HBEGF, CTSB, TSC22D3, SERPINE1, CLDN3, GSN, H2BC21, SFRP4, NMU, SIRT3, KRT23, CYP2J2, ATF3, NEFM, EIF2S3,
MEG3, TSPAN12, IGLL1, CXCL8, MAFB, ASPN, RARRES2, RNASET2, GADD45B, LY96, VNN1, CCN2, CPE, TAPBP, GPX3, SEL1L3, PTPRN2, TAGLN, ALB, SERPINB2, IDO1, SESN1, PEBP1, CCL5, STAP2,
F3, AQP1, BHLHE41, APLP2, SAT1, C1orf54, GNG7, HLA-C, H1-2, FCGR1BP, GALNT12, PLTP, ZMAT3, HLA-DQA1, OLFML2B, IL1B, ALDH5A1, CAPN1, MDM2, BEX1, SLC35A3, CYP2E1, LRBA, EGR3, SNX10,
SCG5, LAMP2, SSR4, PDZD2, LDB2, SMARCA4, SCD5, SHTN1, SMYD3, SERPINF1, LRRC17, NR4A2, ANKRD10, IFITM2, MSX1, ANGPTL2, IFITM1, FOSB, CSRP2, SLC39A4, PABPC4, ADCY1, TPP1, GPX1, CLU,
MT1X

Down-regulated or lower (90):
- ACTN4 (actinin alpha 4)
- ADGRG2 (adhesion G protein-coupled receptor G2)
- AGR2 (anterior gradient 2, protein disulphide isomerase family member)
- AKR1B10 (aldo-keto reductase family 1 member B10)
- AKR1C3 (aldo-keto reductase family 1 member C3)
- ALDH3A1 (aldehyde dehydrogenase 3 family member A1)
- AMD1 (adenosylmethionine decarboxylase 1)
- ANXA1 (annexin A1)
- AQP3 (aquaporin 3 (Gill blood group))
- ASPM (assembly factor for spindle microtubules)
- AURKA (aurora kinase A)
- AURKB (aurora kinase B)
- AXIN1 (axin 1)
- BLMH (bleomycin hydrolase)
- BRCA1 (BRCA1 DNA repair associated)
- CANT1 (calcium activated nucleotidase 1)
- CASP7 (caspase 7)
- CCNA2 (cyclin A2)
- CCNB2 (cyclin B2)
- CDC42EP4 (CDC42 effector protein 4)
- CEACAM6 (CEA cell adhesion molecule 6)
- CENPA (centromere protein A)
- CHST2 (carbohydrate sulfotransferase 2)
- CXCL14 (C-X-C motif chemokine ligand 14)
- DKK1 (dickkopf Wnt signaling pathway inhibitor 1)
- DNAJB1 (DnaJ heat shock protein family (Hsp40) member B1)
- EFS (embryonal Fyn-associated substrate)
- FADS1 (fatty acid desaturase 1)
- FAM13A (family with sequence similarity 13 member A)
- FBL (fibrillarin rRNA 2'-O-methyltransferase)
- FEN1 (flap structure-specific endonuclease 1)
- FEZ2 (fasciculation and elongation protein zeta 2)
- G6PD (glucose-6-phosphate dehydrogenase)
- GLOD4 (glyoxalase domain containing 4)
- GPX2 (glutathione peroxidase 2)
- H2AX (H2A.X variant histone)
- HJURP (Holliday junction recognition protein)
- HMGCS1 (3-hydroxy-3-methylglutaryl-CoA synthase 1)
- HOPX (HOP homeobox)
- HOXB7 (homeobox B7)
- HPGD (15-hydroxyprostaglandin dehydrogenase)
- HSPA1A (heat shock protein family A (Hsp70) member 1A)
- HSPA2 (heat shock protein family A (Hsp70) member 2)
- HSPA8 (heat shock protein family A (Hsp70) member 8)
- IGF1R (insulin like growth factor 1 receptor)
- IGFBP4 (insulin like growth factor binding protein 4)
- JADE2 (jade family PHD finger 2)
- KIF18B (kinesin family member 18B)
- LAPTM4B (lysosomal protein transmembrane 4 beta)
- LASP1 (LIM and SH3 protein 1)
- LTF (lactotransferrin)
- MAL (mal, T cell differentiation protein (MAL blood group))
- MALL (mal, T cell differentiation protein like)
- MARCKS (myristoylated alanine rich protein kinase C substrate)
- MED1 (mediator complex subunit 1)
- MEGF9 (multiple EGF like domains 9)
- MSRB1 (methionine sulfoxide reductase B1)
- NIBAN1 (niban apoptosis regulator 1)
- NMI (N-myc and STAT interactor)
- NQO1 (NAD(P)H quinone dehydrogenase 1)
- PEG10 (paternally expressed 10)
- PLCXD1 (phosphatidylinositol specific phospholipase C X domain containing 1)
- PLK1 (polo like kinase 1)
- PPFIBP2 (PPFIB scaffold protein 2)
- PSMD11 (proteasome 26S subunit, non-ATPase 11)
- RAB4A (RAB4A, member RAS oncogene family)
- RASA1 (RAS p21 protein activator 1)
- RGS2 (regulator of G protein signaling 2)
- RIN2 (Ras and Rab interactor 2)
- RPP38 (ribonuclease P/MRP subunit p38)
- RRM2 (ribonucleotide reductase regulatory subunit M2)
- RRS1 (regulator of ribosome synthesis 1)
- S100P (S100 calcium binding protein P)
- SLC16A3 (solute carrier family 16 member 3)
- SPTSSA (serine palmitoyltransferase small subunit A)
- SRC (SRC proto-oncogene, non-receptor tyrosine kinase)
- ST3GAL5 (ST3 beta-galactoside alpha-2,3-sialyltransferase 5)
- SVIL (supervillin)
- TARP (TCR gamma alternate reading frame protein)
- TBL1X (transducin beta like 1 X-linked)
- TFRC (transferrin receptor)
- TMEM97 (transmembrane protein 97)
- TPBG (trophoblast glycoprotein)
- TRIM16 (tripartite motif containing 16)
- TSPYL5 (TSPY like 5)
- UGDH (UDP-glucose 6-dehydrogenase)
- UMPS (uridine monophosphate synthetase)
- UQCRFS1 (ubiquinol-cytochrome c reductase, Rieske iron-sulfur polypeptide 1)
- VAPB (VAMP associated protein B and C)
- XBP1 (X-box binding protein 1)
